Organism: Homo sapiens
Source: Enrichr library LINCS L1000 Chem Pert
Set type: genes differentially expressed after treatment with a drug or compound
Resource: https://clue.io/

Up-regulated or higher (55):
- AMDHD2 (amidohydrolase domain containing 2)
- ATP9A (ATPase phospholipid transporting 9A)
- C14orf132 (chromosome 14 open reading frame 132)
- CAMK2B (calcium/calmodulin dependent protein kinase II beta)
- CAMLG (calcium modulating ligand)
- CASP2 (caspase 2)
- CD44 (CD44 molecule (IN blood group))
- CEP57 (centrosomal protein 57)
- CHI3L1 (chitinase 3 like 1)
- CTBP1 (C-terminal binding protein 1)
- CXADR (CXADR cell adhesion molecule)
- DUSP4 (dual specificity phosphatase 4)
- EGFR (epidermal growth factor receptor)
- EIF4B (eukaryotic translation initiation factor 4B)
- EPS8 (EGFR pathway substrate 8, signaling adaptor)
- FAR2 (fatty acyl-CoA reductase 2)
- FOXG1 (forkhead box G1)
- GADD45B (growth arrest and DNA damage inducible beta)
- HDAC6 (histone deacetylase 6)
- HMGA2 (high mobility group AT-hook 2)
- HPGD (15-hydroxyprostaglandin dehydrogenase)
- IRS2 (insulin receptor substrate 2)
- KDSR (3-ketodihydrosphingosine reductase)
- LETMD1 (LETM1 domain containing 1)
- LGALS3 (galectin 3)
- LOC399491
- MS4A1 (membrane spanning 4-domains A1)
- MYC (MYC proto-oncogene, bHLH transcription factor)
- N4BP2L2 (NEDD4 binding protein 2 like 2)
- NETO2 (neuropilin and tolloid like 2)
- NKG7 (natural killer cell granule protein 7)
- NOP53 (NOP53 ribosome biogenesis factor)
- NPIPA1 (nuclear pore complex interacting protein family member A1)
- PAN2 (poly(A) specific ribonuclease subunit PAN2)
- PBLD (phenazine biosynthesis like protein domain containing)
- PECR (peroxisomal trans-2-enoyl-CoA reductase)
- PILRB (paired immunoglobin like type 2 receptor beta)
- PKD1P1 (polycystin 1, transient receptor potential channel interacting pseudogene 1)
- PLCG2 (phospholipase C gamma 2)
- POSTN (periostin)
- PXDN (peroxidasin)
- RAMP1 (receptor activity modifying protein 1)
- RAP1GAP2 (RAP1 GTPase activating protein 2)
- RGS5 (regulator of G protein signaling 5)
- RPL36 (ribosomal protein L36)
- SNHG32 (small nucleolar RNA host gene 32)
- STMN2 (stathmin 2)
- SWAP70 (switching B cell complex subunit SWAP70)
- SYNE2 (spectrin repeat containing nuclear envelope protein 2)
- TCN1 (transcobalamin 1)
- TM4SF4 (transmembrane 4 L six family member 4)
- TPP1 (tripeptidyl peptidase 1)
- TSPYL5 (TSPY like 5)
- VAT1 (vesicle amine transport 1)
- ZNF91 (zinc finger protein 91)

Down-regulated or lower (90):
IL32, ABAT, SCARB1, PSAT1, SMYD3, PIR, C3, TFF3, ROBO1, KRT8, MYCBP, PKM, GPX2, DHRS2, ATP5MC1, SLC39A14, MLLT11, GNA15, MAGEA3, IFI27, ASS1, ICAM1, CXCL11, FOLR1, CTSC,
LRRC59, TFRC, NAT1, CXCL5, JAG1, ODC1, TNFAIP3, KRT18, BNIP3, P3H2, MAGEA6, TWF1, OAS1, HSPB8, P4HA2, FXYD3, DDIT4, SERPINE2, CLIC5, UCHL3, SCD, ME1, IFI44L, CXCL1, PGM1,
LAPTM4B, DHCR24, PGK1, RPN2, HIGD1A, AQP3, SRGN, AGT, LRIG1, AKR1C3, RAB11FIP1, KLF4, DBI, IDI1, CCL20, CXCL8, PRDX2, PHGDH, ASNS, MX1, DLK1, TARS1, PYCR1, IFIT1, GCLM,
CKAP4, PLOD2, LGALS3BP, GPX3, PAX8, CCL2, MNAT1, PPP1R3C, RHOB, MAN1A1, BST2, PID1, NRCAM, SLC7A5, CXCL10

Gene set: LJP005 HA1E 24H-torin-2-0.04
